CPC006 HT115 6H-yk 4-279-10.0
Homo sapiens, Enrichr library LINCS L1000 Chem Pert

Set type: genes differentially expressed after treatment with a drug or compound
Resource: https://clue.io/

Up-regulated or higher (97):
- MAP4K5 (mitogen-activated protein kinase kinase kinase kinase 5)
- PLIN3 (perilipin 3)
- SOS2 (SOS Ras/Rho guanine nucleotide exchange factor 2)
- P2RY13 (purinergic receptor P2Y13)
- ID4 (inhibitor of DNA binding 4)
- TCTN1 (tectonic family member 1)
- LAMP2 (lysosome associated membrane protein 2)
- MPP3 (MAGUK p55 scaffold protein 3)
- GCLC (glutamate-cysteine ligase catalytic subunit)
- PPP1R14B (protein phosphatase 1 regulatory inhibitor subunit 14B)
- IARS2 (isoleucyl-tRNA synthetase 2, mitochondrial)
- ARSD (arylsulfatase D)
- KCNK5 (potassium two pore domain channel subfamily K member 5)
- ACD (ACD shelterin complex subunit and telomerase recruitment factor)
- COMMD8 (COMM domain containing 8)
- DTX2 (deltex E3 ubiquitin ligase 2)
- APMAP (adipocyte plasma membrane associated protein)
- LOC100507009
- TANC2 (tetratricopeptide repeat, ankyrin repeat and coiled-coil containing 2)
- HIP1R (huntingtin interacting protein 1 related)
- HUNK (hormonally up-regulated Neu-associated kinase)
- ZKSCAN5 (zinc finger with KRAB and SCAN domains 5)
- TMEM230 (transmembrane protein 230)
- BMP7 (bone morphogenetic protein 7)
- ORC1 (origin recognition complex subunit 1)
- ADSL (adenylosuccinate lyase)
- ARHGAP11A (Rho GTPase activating protein 11A)
- ARHGEF12 (Rho guanine nucleotide exchange factor 12)
- DKFZP434A062 (uncharacterized LOC26102)
- PPP1R12B (protein phosphatase 1 regulatory subunit 12B)
- RELB (RELB proto-oncogene, NF-kB subunit)
- CEP104 (centrosomal protein 104)
- POLB (DNA polymerase beta)
- PPFIBP2 (PPFIB scaffold protein 2)
- LGALS8 (galectin 8)
- NAP1L1 (nucleosome assembly protein 1 like 1)
- DUSP11 (dual specificity phosphatase 11)
- FBXO7 (F-box protein 7)
- PLEKHH3 (pleckstrin homology, MyTH4 and FERM domain containing H3)
- JMJD7 (jumonji domain containing 7)
- IPO9 (importin 9)
- KCND3 (potassium voltage-gated channel subfamily D member 3)
- TBC1D1 (TBC1 domain family member 1)
- PPP6R1 (protein phosphatase 6 regulatory subunit 1)
- ARF6 (ARF GTPase 6)
- ZNF407 (zinc finger protein 407)
- JAG2 (jagged canonical Notch ligand 2)
- MLEC (malectin)
- NRXN2 (neurexin 2)
- TMEM106C (transmembrane protein 106C)
- MEAK7 (MTOR associated protein MEAK7)
- COPS8 (COP9 signalosome subunit 8)
- OGFRL1 (opioid growth factor receptor like 1)
- TALDO1 (transaldolase 1)
- ITPR1 (inositol 1,4,5-trisphosphate receptor type 1)
- ATP6V0A1 (ATPase H+ transporting V0 subunit a1)
- ABCC5 (ATP binding cassette subfamily C member 5)
- MOG (myelin oligodendrocyte glycoprotein)
- ZBTB24 (zinc finger and BTB domain containing 24)
- PCLAF (PCNA clamp associated factor)
- KDM3A (lysine demethylase 3A)
- CDC42EP4 (CDC42 effector protein 4)
- CSK (C-terminal Src kinase)
- CHP2 (calcineurin like EF-hand protein 2)
- RPS6KB1 (ribosomal protein S6 kinase B1)
- NUDT21 (nudix hydrolase 21)
- HLA-DRA (major histocompatibility complex, class II, DR alpha)
- PRDM2 (PR/SET domain 2)
- PGGT1B (protein geranylgeranyltransferase type I subunit beta)
- GJB3 (gap junction protein beta 3)
- COL4A3 (collagen type IV alpha 3 chain)
- ZNF335 (zinc finger protein 335)
- XK (X-linked Kx blood group antigen, Kell and VPS13A binding protein)
- FPGS (folylpolyglutamate synthase)
- CDC14B (cell division cycle 14B)
- TAX1BP1 (Tax1 binding protein 1)
- NPRL3 (NPR3 like, GATOR1 complex subunit)
- DTNA (dystrobrevin alpha)
- MRM2 (mitochondrial rRNA methyltransferase 2)
- IGHM (immunoglobulin heavy constant mu)
- ZNF83 (zinc finger protein 83)
- AQP7 (aquaporin 7)
- TAPBPL (TAP binding protein like)
- MAP7D1 (MAP7 domain containing 1)
- NRP2 (neuropilin 2)
- UCP3 (uncoupling protein 3)
- COPS7B (COP9 signalosome subunit 7B)
- HTR2C (5-hydroxytryptamine receptor 2C)
- IFNW1 (interferon omega 1)
- RABEPK (Rab9 effector protein with kelch motifs)
- DNMT1 (DNA methyltransferase 1)
- NRIP3 (nuclear receptor interacting protein 3)
- PGAM1 (phosphoglycerate mutase 1)
- HUS1 (HUS1 checkpoint clamp component)
- PRPF18 (pre-mRNA processing factor 18)
- KRT4 (keratin 4)
- GABBR2 (gamma-aminobutyric acid type B receptor subunit 2)

Down-regulated or lower (53):
NGRN, GSTM1, ADARB1, ELAVL1, DSP, GYS1, PDIA6, BBX, CD207, C14orf93, CYP20A1, DYNLL1, AP1M2, ELK4, ADCY2, BCR, TMEM267, ALDH3B1, LST1, CORO1A, BTC, DLK2, GULP1, APBB2, DOK4,
ESS2, DOCK9, B4GALT7, APOC4, PECR, CFLAR, ALDH6A1, CHD3, H4C4, GTF2E2, CACNA1G, ARHGAP25, FKBP1A, PNLIPRP2, ASGR2, ATP6V1E1, ADCK2, RAB4A, CRB1, BLK, PLSCR1, CIB2, ELAVL4, ARHGAP35, CCL18,
IGFBP2, GNAQ, TUBB6
